Set: Pmp22 Trembler PMP22 point mutation mouse GSE1947 sample 943
Species: Mus musculus
Database: Enrichr library Gene Perturbations from GEO
Study: GSE1947
Set type: genes differentially expressed after knockdown, knockout, mutation or overexpression of the named gene
Resource: http://www.ncbi.nlm.nih.gov/geo/

Up-regulated or higher (273):
Psma4, Arf1, Eif2s3x, Ugdh, Zfand6, Crx, Dlk1, Copb1, Akap12, Slc25a11, Tmem250, Ppp3r1, Hat1, Hspa1a, Esd, Arf4, Ahsg, Coro1c, Sumo1, Hsp90ab1, Rabggtb, Calr, Krtap3-3, Tial1, Xist,
Eif4a2, Tmem59, Mcam, Tcf7l1, Atp5pb, Celsr2, Hmgn1, S100a10, Trim46, Ywhah, Anxa1, Ngp, Dnaja1, Hspa5, Shc3, Timp3, 6430706D22Rik, Tra2b, Psmd1, Id2, Gtpbp4, Psma6, Ppid, Ldha, Nrep,
Pcna, Psmb2, Cct4, Hnrnpm, Anxa5, Csrp2, Prpf6, Pdhb, Itgb1, Atp6v1b2, Plp2, Alyref, Ubc, Chordc1, Hmgb3, Basp1, Klf6, Gapdh, Hsp90b1, H3c2, Hspa1b, Rars1, Ctps1, Psat1, Cul3,
Lpcat1, Plxna3, Pcbp1, Mfsd1, Fam98a, Sqstm1, Ywhag, Msn, Gypa, Anxa2, Rnf181, Srsf2, Serpinh1, Pip4p2, Psmd14, Hsp90aa1, Trnt1, Cnr2, Pira13, Hint1, Kif23, Septin7, Tagln2, Bzw2, Gm6570,
Ywhaz, Rbm3, Jtb, H3c11, Morf4l2, LOC100044627, Syt7, P2rx7, C1ql1, Psmc2, AI314180, Rtn4, Cdkn1c, Clvs1, Rab5if, GM20253, Erbb3, Hnrnph1, Zwint, Ckb, Ddhd1, Pde8a, Lgals1, Dnttip2, Rad23b,
Smu1, Hspa9, Qki, Ubb, Gm11353, Plin2, Psma5, Egr2, Srsf5, Wbp1, Ctnnb1, Cul1, Rmnd5a, Ppp1cc, Slc22a1, Erdr1x, Tpm1, Rbbp7, Cbfb, S100a14, Pou3f1, Cct7, Eif5, Cacna2d3, Gabarapl1,
Hspa8, Dbi, Tubb5, Psmd6, Ythdf1, Aimp1, Psmd12, Vcp, Hnrnpll, Csde1, Adrm1, Dnajc7, Dr1, Pgk1, Fkbp1a, Sptan1, Psmb3, Sec13, Pabpc1, Cct8, Krt35, Cfl1, Wsb2, Sdc4, Ran,
Nfe2l2, Ftl1-ps2, Txn1, Prdx1, Cd63, Smc4, Maz, Rpl39, Hsph1, GM19558, Ss18, Ly6g6c, Sat1, Emp1, Arl2bp, Psmc3, Tpm4, Tubb6, Lmx1b, Laptm4b, Gstp1, Mir686, 1810009A15Rik, Rps27l, Prdx6,
Drg1, Actr3, Cct6a, Fv4, App, Ccnd1, Ptp4a2, Vmp1, Ect2, Surf4, Cdk1, Psmc1, Hbb-b1, Ddx39b, Phldb2, Psma7, Sod1, Ybx1, Serpine2, Tsx, Ndufv1, Nucleolin, Eef1a1, Rnf26, Cops5,
Erbb4, Or13j1, Psma3, Cnn3, Mrfap1, Psmd4, Lats2, Clps, Hadh, Psmd13, Vps26a, Litaf, Asns, Akr1b8, Eln, Ptp4a1, Dppa3, Laptm4a, Dusp16, Kcna1, Psmd7, Dynlrb1, Ephb3, Gtf2b, Psmb1,
Psmc6, Hspd1, Vhl, Cul4a, Tardbp, Psmb7, Immp1l, Clic4, Cbln1, Col1a1, Sgk1, Sprr2j-ps, Ankzf1, Sumo3, Sae1, Itch, Chd4, Gnai3, Atp6v1a, Psma1, Cct3, Lmna, Hprt1

Down-regulated or lower (327):
Nsdhl Rpl13 Rplp0 Cog6 AW121686 Cyfip1 Atraid Peg3 Cd59a Cops9 Lamp1 Rpl37 Osbpl5 Cd24a Sparc Mprip Cox6c Zmynd11 Ppib 1700073E17Rik Rarres2 Krtcap2 Cpd Snrpd2 Myl1
Tsc22d4 Pisd Zfp46 Atp1b3 Clcn3 Egfl8 Rps11 Acta1 Mfge8 Fdps Hacd3 Lmo4 Slc72a1 Ndn Pkdcc Lamb1 Apoe Arxes2 Maged2 Aldh2 Ndufs6 Ccn4 Tomm34 Tmem119 St6gal1
Rps7 Mpz Ogn Islr Slc25a39 Eif3k Npc1 Gnai2 H2bc4 Tkt Kcna7 Mtpn Fgf1 Rab5a Tnnt1 Epb41l2 Unc119b Uqcr10 Pnkd Tmed7 Reep5 Hif1a Col6a1 Itm2a Npepl1
Rpl23a S100b Rpl34 Oga Scd2 Flvcr2 Cers2 Pdrg1 Fnta Rnf11 Lypla2 Ebf2 Tmem165 Galnt6 Nek7 Dstn Pgm2 Evi5 Ptpre Pcyt2 Zkscan1 Cd81 Rps25 LOC674800 Sh3bgrl
Plp1 Rps13 Strn3 Scarb1 Hspb2 Prkacb Dhcr24 Vkorc1 Add1 Cpe Vsnl1 Sft2d1 Tmem160 Esrrb Rpl28 Steep1 Tmem50b Smdt1 Snrpe Idi1 Fdft1 Zfp94 Furin Sirt2 Svil
Cdkn1a Mbp Ash1l Fn1 Higd2a Sgce Stk11 Atp1a2 Rpl7 Atp5c1-ps Gpr37l1 Plpp3 Art3 Arfgap3 Gm10709 Gsk3a Traf2 Gm10126 Tpt1 Wipf1 Ndufa13 Ahcy Cops6 Rps26 Dpm3
Acat2 Slc12a2 Rpl6 Emp2 Myl9 Emid1 Sbf2 Fcgrt Prnp Ank Mapk8ip1 Hsd17b12 Gm2a Gng5 Epn1 Col5a2 Man1b1 Otud7b Col15a1 Arpc2 Wdfy2 Prkar1a Slc41a1 Ndufa2 Pea15a
Sncg Naa60 Tmem9b Eif4g2 Fads1 Clptm1l Gfi1 Fyn Myl12b D430019H16Rik Gdf5 Slc25a20 Slc25a4 Smndc1 Stmp1 Mxd4 Ndufb3 Rps10 Atp5mk Itpkb Zdhhc9 Arln Smoc2 Polr2f Serpinc1
Rps18-ps6 Acly Morf4l1 Cpeb2 Elovl1 Dynll1 H3f3a Ppic Pmp22 Ap2s1 Cd9 Rab5c Rps27rt Gatm Rpl41 Eif1 Itm2b Sptlc2 Cyp51 Mff Kdelr1 Rps24 Ndrg1 Col6a2 Manf
Crtap Tprg1l Mlst8 Pcolce Nab1 Atp5if1 Ccn3 Tomm7 Ebp Gm3724 Hmgcr Ndufb5 Kcnk1 Tent5c Ptdss1 Capn6 Nisch Cyb5a Arpc1a Limch1 Acaa1a Ndufc1 Lss Gpat4 Gm15772
Tg Scd1 Hmgcs1 Gpr137b-ps Kcne1 Tmem176b Septin2 Kif1c Rps16-ps2 Cavin3 Fth1 Fut8 Prss29 Rpl12-ps1 Sqle Map3k2 Hras Ivns1abp Mup2 Rap1gds1 Rai2 Ostf1 Rnpepl1 Rpl14 Rps28
Pcyox1 Npc2 Slc25a1 Crip2 Mal Ahnak Mpc2 S100a6 Pax4 Ndfip2 Laptm5 Lum Hypk Nop53 Ldlr Fabp5 Sema3b Cox6a1 Rps5 Selenof Rnf13 Cdc50a Pomc Ndufb7 Fasn
Efhd1 Axl Cuedc2 Hsd17b11 Rdh11 Rpl27a GM19491 Rpl3 Atp6v0e Golga7 Pgrmc1 Msmo1 Dcn Degs1 Ppia Elovl6 Prelid1 Sesn1 Asah1 Ca3 H3c14 Serinc3 Rgl2 Rpl10a Pitx1
Rs1 Mpdz
